Organism: Homo sapiens
Source: Harmonizome dataset Carcinogenome Chemical Perturbation Carcinogenicity Signatures
Set type: small molecule perturbation
Association: gene-small molecule perturbation associations by differential expression of gene following small molecule perturbation
Measurement: gene expression by L1000 assay

Increased expression (29):
NOTCH1, SLC37A4, KDM5D, ADO, ACAA1, EIF1AY, DDX3Y, MCUR1, TLCD3A, CADPS2, USP9Y, SLC61A1, TRAPPC4, SLC25A13, UTY, NRBF2, GNA15, BCOR, ZFY, PRSS22, FLVCR2, IGSF6, NLGN4Y, TIPARP, EDN1,
PHKA1, HBA1, BTK, IL23A

Decreased expression (34):
PARP2, PMM2, UBE3C, XPNPEP1, CYCS, G3BP1, PSIP1, PCCB, CAPN2, FKBP1C, CDC25B, ADD3, TMEM230, PUDP, ERGIC2, MTERF3, HACD3, DHRS7, LOC124905557, MCUB, SMC1A, CAPZA1, DSG2, KDM5C, PTGFR,
STAT1, CBR3, DAD1, SEC23B, GPR88, SNRPB2, APEX1, ZNF706, ASAP2

Gene set: CRCGN016_MCF10A.TP53.M_24H:B15
TCDD-dioxin 0.01 um perturbation at 24 h in MCF10A.TP53.M (Carcinogenome)
